ZNF513
Homo sapiens, CM4AI KOLF21J CRISPRi Gene Perturbation Atlas, Harmonizome

Up-regulated genes (226):
PLPPR5, DRD2, IMPG1, CDH10, BGN, TMEM236, FAM131C, PSPN, HMX1, COXFA4L3, SECTM1, LGALS4, PSMA1, TMEM94, ACOT12, ROM1, IHO1, HK3, IYD, BAHCC1, MDFIC2, C10orf71, DNAI2, PRELP, GPR52,
NOP56, HSCB, KCP, DNAJC5B, CA5A, GMFG, ARL14EPL, FCRLB, CYP26C1, TREML1, TERB1, SLC30A2, MYH7, DMBX1, CUX1, UNCX, FGFBP2, ENTREP3, PLEKHG7, OR52E5, ZNF648, MS4A12, C11orf16, HOPX, CEACAM16,
AP2S1, ATP9A, ZC3H11C, TBX15, BTC, PTPRH, EBLN1, CD8B, TTK, NEUROG3, PARP10, GPX5, ALLC, CEP295NL, ARFGAP3, LOC124903372, MC5R, SLC22A8, ASB11, FOLR1, RNF39, EFCAB9, LRRC72, TBPL2, TMEM31,
SPAAR, ADIG, OR52N5, TREX2, SLC2A11, FOLR2, TNFRSF6B, SRP19, CRTC2, LOC107986837, FMR1NB, SPP2, PLVAP, LUC7L, DIRAS2, RANBP3L, SLCO1C1, OR2L2, CAMKMT, DNAJB14, GAL3ST2, TMEM200A, OXT, SLC36A2, VCX,
DNAH10, WNT9B, COL19A1, C20orf144, KRTAP5-11, ST8SIA1, SAA1, BLTP3B, COPZ1, ZNF491, UNC93B1, CHRNB2, LGSN, B4GALNT2, FKBP1C, GPHB5, ERG, TRIM74, GUCY1A1, AEBP1, GBP3, MAGED4B, ITGAD, HAVCR2, C16orf46,
SMIM35, C6orf58, SUPT20HL2, OR2B6, CHRDL2, PCDHA2, RASL10A, TRIT1, FBXO7, ANXA8, GOLGA6C, DNM1L, TRAT1, IDI2, PSMD14, OR6B1, MBD2, ZNF385B, GSC2, PRRX1, CD33, KCNK9, IL24, WFDC6, BSND,
VGLL2, TCN1, NUTM2B, TTR, ABCC4, PI16, ZNF593OS, HIC1, ALDH3A1, TMEM184C, ZPLD1, GJD2, SHISA3, RFTN1, SIDT1, C1orf105, TRIM29, ZSWIM1, HKDC1, OR11A1, PRKCE, GREP1, SAMD15, SPEF1, MYH1,
CCNDBP1, GFY, OCSTAMP, ZAR1L, TEX101, CRX, CARD9, PDCD1LG2, COG6, OR6A2, GATA4, ACSS1, TBC1D9, SPMAP2L, MYOT, DUSP29, IGFALS, SDSL, C1orf162, OTC, DNASE1L3, CSF1R, PPP1R1B, MAGEA2, BPIFC,
SPINK1, SIGLEC15, HPX, ZNF534, CCDC9B, ITK, SUCO, VPREB3, SLC28A3, CIMIP7, CASQ2, IL1R1, MLANA, PTRH2, TMSB15C, KCNF1, NXPE1, CLEC4D, DBH, CLEC6A, PRDX4, AASDH, SLITRK6, P2RY13, ZPBP,
TOLLIP
